Organism: Homo sapiens
Source: Enrichr library RummaGEO DrugPerturbations 2025
Set type: genes differentially expressed after treatment with a drug or compound
Resource: https://rummageo.com/

Up-regulated or higher (1110):
AAGAB ABCA1 ABCB6 ABCD1 ABCG1 ABLIM1 ABR ACD ACKR3 ACVR1 ACVR1B ADAM8 ADAMTS12 ADAMTS9 ADGRA3 ADGRF1 ADGRF5 ADGRL1 ADGRL2 ADH5 ADIPOR1 ADM AFG1L AGGF1 AGO1
AHCYL1 AIDA AJM1 AK4 AK5 AKIRIN1 AKR1B10 AKR1C1 AKR1C3 AKT3 ALDH16A1 ALDH1L1 ALOX5 ALPP AMPD2 ANGPT1 ANGPTL2 ANK1 ANKH ANKMY2 ANKRD16 ANKRD29 ANKRD44 ANKRD6 ANKRD9
ANTXR1 ANXA8L1 AP1S3 AP2A1 AP3S2 AP5B1 APCDD1L APOBEC3F APOL1 APOL2 APOL6 APOOL APPBP2 ARF3 ARHGAP1 ARHGAP17 ARHGAP28 ARHGAP42 ARHGEF18 ARHGEF37 ARHGEF9 ARL4C ARL4D ARMC9 ARMCX1
ARMCX2 ARMCX4 ARRDC4 ASL ASPNAT ATF6B ATG12 ATG2A ATG4A ATL1 ATP11B ATP1A4 ATP9A ATRN B3GALT9 B3GNT9 B4GALT1 B4GALT5 BACE1 BANF1 BBS2 BBX BCAR1 BCL11B BCL9
BCL9L BDKRB2 BICRAL BLMH BMF BMP4 BOD1 BRME1 BROX BTN3A3 BUB3 C11orf71 C12orf57 C17orf107 C17orf58 C19orf25 C1D C1GALT1 C1orf115 C1orf21 C1QTNF6 C1RL C2CD2 C2orf68 C5
C6orf120 CA12 CAB39 CACFD1 CACNB3 CALD1 CALU CAMK1D CAMK2G CAMK2N1 CAMSAP2 CAPN7 CAPZA1 CARD6 CARMIL1 CASP4 CASTOR1 CASTOR2 CBR4 CCDC190 CCDC71L CCDC80 CCNC CCND3 CCR1
CCR3 CD22 CD59 CD99L2 CDC26 CDC42BPB CDH11 CDK13 CDK19 CDK20 CDK5R2 CDK9 CDKN1C CEMIP CEMIP2 CENPH CEP170 CFAP410 CFLAR CHEK2 CHERP CHFR CHPF CHST14 CIITA
CILK1 CIRBP CIRSR CLDN1 CLDN2 CLDND1 CLIC6 CLIP2 CLMN CMBL CMPK2 CNDP2 CNIH3 CNOT7 CNPY4 COG1 COL17A1 COL1A2 COL6A1 COL6A2 COL6A3 COL8A1 COMMD5 COPS5 COQ7
CPOX CREBL2 CRIM1 CRK CRTAM CSF1 CST4 CTBP1 CTDSPL CTNS CTSO CUEDC1 CUL7 CWC15 CXCR4 CYB561D1 CYB5D2 CYP1B1 CYP27A1 CYRIB D2HGDH DAB2IP DCAF10 DDB2 DDR1
DDX10 DDX17 DDX18 DDX3X DDX5 DDX60 DENND6A DEPP1 DERL1 DGAT2 DHDDS DHRS1 DHRS11 DHRS9 DHTKD1 DHX16 DHX40 DHX8 DHX9 DIP2C DIPK1B DIS3L2 DISP2 DNAAF10 DNAJA1
DNASE1L1 DNER DOCK1 DOCK10 DOCK6 DOK4 DPEP3 DPY19L1 DPYSL3 DRAM2 DRC4 DYNLT3 DYRK1B E2F1 E2F2 ECE1 EDN2 EEA1 EFNA5 EFNB2 EFNB3 EGR2 EHBP1L1 EHD3 EHF
EIF2B1 EIF3B EIF5B ELOA ELOF1 ENC1 ENG ENPP1 EOGT EPB41L1 EPHB2 EPHB4 EPHB6 EPS8L1 ERAP1 ERBB3 ERCC1 ERCC5 ERLIN2 ERV3-1 ESYT2 EVC EXT1 EYA3 F2R
FAHD2A FAM107A FAM13A FAM168A FAM168B FAM217B FAM32A FANCI FARP2 FBLN7 FBXL12 FBXL17 FBXL2 FBXO2 FBXO27 FBXO41 FBXO9 FBXW5 FCGBP FCGRT FEM1B FGFR4 FGFRL1 FHDC1 FHOD1
FILIP1L FKBP9 FLRT2 FN1 FOXO4 FOXQ1 FOXRED2 FRG1 FRMD4A FRMD6 FSCN1 FSTL4 FURIN FXR2 FZD4 FZD5 FZD8 FZR1 G3BP2 GABARAPL1 GABPA GALNS GALNT11 GALNT12 GALNT6
GARRE1 GARS1 GAS2L1 GAS6 GASK1B GATC GATD3 GBA1 GBP1 GBP4 GCNT1 GGCX GGT5 GHDC GINS3 GIT1 GLB1L GLG1 GMIP GMPR2 GNAO1 GOLGA7B GOPC GPAT2 GPATCH8
GPBP1 GPCPD1 GPR107 GPR108 GPR137 GPR153 GPR161 GPR55 GPRC5C GPRIN1 GPSM1 GRAP2 GRB10 GRIK4 GRIN2D GRK5 GRWD1 GSE1 GSN GSTZ1 GTF2F2 H1-10 H3-3B HAS3 HCAR1
HCLS1 HDAC11 HDGFL2 HEATR5B HECTD3 HELZ2 HFE HHIP HLA-DMB HLA-DRB3 HMBOX1 HMGA2 HOXA13 HR HS2ST1 HS3ST1 HS6ST1 HSD11B1L HSD17B4 HSD3B1 HSP90AA1 HSPA1L HTRA3 IAH1 ICAM4
IDH3A IFFO2 IFI44 IFIT2 IFNGR2 IFRD2 IFT140 IFT70A IGF2 IGFBPL1 IL10RB IL1R1 IL36G IL7R ILF3 ILRUN IMMP2L IMPA2 ING4 INHBB INO80B INPP4A INSIG2 INTS3 IP6K1
IPO9 IQSEC1 IQSEC2 IREB2 IRF1 IRF7 ISCU ISOC1 ITGA2 ITGA6 ITGB8 ITPA ITPKB ITPRID2 ITSN1 JAG1 JARID2 JHY JPH1 JPH2 KAT5 KAT6B KATNAL1 KAZALD1 KCNC4
KCTD1 KCTD10 KCTD11 KCTD12 KCTD18 KCTD9 KDM3A KDM4B KHNYN KIAA0319L KIF26B KIF3C KIFC3 KIRREL1 KISS1 KLC1 KLC4 KLF2 KNDC1 KPNA7 KSR1 LARP4 LATS2 LDLRAP1 LDOC1
LEMD2 LGALS12 LHFPL2 LHFPL3 LIMK1 LINC02798 LIPG LOC102724023 LOC102724428 LOX LOXL4 LPAR1 LPCAT2 LRATD2 LRIF1 LRIG1 LRP5 LRP8 LRRC3 LRRC58 LRRC8A LSM11 LSM7 LTBP1 LTBP3
LUC7L2 LYSMD3 LZTFL1 LZTS3 MADD MAF MAGED1 MAGED2 MAGED4 MALSU1 MAOB MAP2K4 MAP2K5 MAP2K6 MAP3K20 MAP3K6 MAP3K7 MAP4K4 MAPK11 MAPK1IP1L MAPK8IP1 MAPKAP1 MAPRE3 MARCHF4 MARCKSL1
MARF1 MB MBD4 MBD5 MBTPS1 MCFD2 MCL1 MCRS1 MDGA1 MED21 MED4 MEGF6 MEGF8 MEGF9 MELTF MEST METAP2 METTL25B METTL27 MEX3D MFN2 MFSD11 MGAT4A MILR1 MINDY1
MIURF MLEC MLH3 MLKL MLXIP MMAB MMP24 MOB1A MOK MORC4 MPP3 MRC2 MRPL45 MSANTD3-TMEFF1 MSI2 MSRB3 MST1R MTF2 MTRF1L MTX1 MUSK MVB12B MX1 MXD4 MYEOV
MYH16 MYLK MYO10 MYO7A NADSYN1 NAGA NAGLU NALCN NAP1L5 NCBP2AS2 NCF2 NCOR2 NDP NDUFA2 NECTIN1 NEDD9 NEGR1 NEK7 NES NFATC2 NFE2L3 NGRN NKIRAS1 NLRX1 NPEPPS
NPLOC4 NPR1 NPRL3 NPY4R2 NR1D2 NR3C1 NR3C2 NRAS NRBF2 NRBP1 NREP NRP1 NSD2 NSMF NT5C2 NTNG2 NUDT22 NUDT3 NUMB NUTM2D OASL OGFOD2 OLFML2A OLFML2B OPN3
OPRL1 ORAI3 OTUD1 OTULIN OXTR P3H4 PAQR7 PARD3B PARVA PBX1 PBX2 PCBP3 PCDHGA4 PCDHGB2 PCSK7 PDCD6 PDE11A PDE5A PDGFRB PDIA4 PDIK1L PDLIM5 PDPK1 PDSS1 PEX6
PGAP3 PGM1 PGPEP1 PHF20L1 PHF7 PIAS3 PIH1D1 PINK1 PIP4K2A PIP4K2B PJA2 PLAAT4 PLBD2 PLCD3 PLD2 PLEKHG4B PLPPR2 PLS3 PLSCR4 PLXDC1 PLXNA1 PLXNA4 PLXNB2 PLXND1 PMEPA1
PMPCA PNMA8A PNPLA6 PNRC2 POC1B-GALNT4 PODXL POFUT2 POLA2 POLD4 POLR2M POLR3F PORCN PPFIBP1 PPIE PPL PPM1M PPP1CC PPP2R1B PPP3CA PPP3CB PREPL PRKCA PRMT2 PROM2 PRR11
PRR16 PRR5L PRRC2B PRRC2C PSMA4 PSMG4 PTGES PTK2 PTK2B PTN PTPMT1 PTPN1 PTPN13 PTPN14 PTPN3 PTPRF PTS PWWP2A PXK PYGO2 QDPR QSOX2 RAB27A RAB27B RAB36
RAB7A RAB7B RABAC1 RAD54L2 RALGPS1 RALGPS2 RANBP10 RANGRF RAP1GAP2 RASA3 RASSF4 RASSF8 RAVER2 RB1CC1 RBBP4 RBFOX2 RBL2 RBM41 RBMS3 RBPJ RCC2 RCHY1 RELL2 REPS1 RETSAT
REXO1 RFK RFLNA RFXAP RGPD1 RGS19 RGS9BP RHBDF2 RHOB RHOJ RILPL2 RIMBP3 RIOK3 RNASE12 RNASEH1 RNASET2 RNF144A RNF152 RNF215 RNF227 RNF6 ROBO1 RP9 RPL34 RPL7L1
RPRD1A RPS6KA2 RPTOR RRS1 RSL24D1 RTCB RUNX2 SACK1H SAMD12 SAMD5 SAMD8 SAP130 SATB1 SBF1 SBNO1 SCAF1 SCAF11 SCAP SCG2 SCRIB SCRN1 SEC14L2 SEC24C SEC62 SEL1L
SELENOH SEMA3A SEMA3C SEMA5A SENP6 SEPTIN10 SEPTIN3 SEPTIN4 SEPTIN8 SERPINA3 SERPINA5 SESN3 SESTD1 SEZ6L2 SFXN3 SGSH SH3PXD2A SHH SHISA2 SHROOM1 SHTN1 SIMC1 SKI SLC12A7 SLC16A13
SLC19A1 SLC1A7 SLC23A1 SLC24A1 SLC25A16 SLC25A45 SLC26A1 SLC26A11 SLC27A1 SLC2A3 SLC31A1 SLC33A2 SLC35B4 SLC35D1 SLC35D4 SLC35H1 SLC36A1 SLC37A2 SLC37A3 SLC38A4 SLC39A9 SLC45A4 SLC9A7 SLK SLTM
SLX1A SMAD3 SMAD7 SMAP1 SMARCA4 SMC1A SMG6 SMIM14 SMURF1 SMYD2 SNAI2 SNN SNRNP200 SNX21 SNX27 SNX29 SNX30 SOCS1 SOCS5 SON SORBS2 SORCS2 SORT1 SOS2 SOX12
SOX13 SOX4 SOX9 SPATA20 SPCS3 SPG21 SPIRE1 SPOCD1 SPPL2A SPRED1 SPRING1 SPSB2 SPTLC2 SRD5A1 SRPRA SSTR2 ST3GAL1 ST3GAL5 ST8SIA1 STAG2 STAT6 STC1 STMN1 STS STX12
STX6 SUN2 SUSD1 SVIL SYNGAP1 SYNJ2 SYNJ2BP SYNPO2 SYT2 TAB3 TACSTD2 TADA2B TADA3 TAF2 TAF9B TAPBP TAPT1 TASOR TBC1D5 TBCD TBL1XR1 TBP TCAF1 TCL1A TCP11L2
TCTN1 TCTN2 TEX261 TFDP2 TFF1 TGFB3 TGFBI TGOLN2 THAP1 THBS1 THBS2 THOC5 TIMP2 TIMP3 TINF2 TK2 TLN2 TLR2 TMEM107 TMEM129 TMEM141 TMEM143 TMEM167A TMEM25 TMEM250
TMEM33 TMEM37 TMEM63B TMEM65 TMEM8B TMIE TMPRSS2 TMTC3 TMTC4 TNFRSF11B TNFRSF14 TNFRSF21 TNFSF10 TNFSF15 TNNC1 TNS3 TOMM20 TOR4A TRAM2 TRAPPC2 TRDMT1 TREX1 TRIM14 TRIM2 TRIM44
TRIQK TRMT112 TRMT2A TRMT2B TRPM4 TRPT1 TRUB2 TSC22D4 TSEN15 TSPAN9 TTC22 TTL TTLL11 TVP23C-CDRT4 TXNDC15 TYW1 U2SURP UAP1L1 UBA7 UBE2H UBE2R2 UBE2V1 UBOX5 UBQLN2 UBXN6
UGCG ULK1 UNC119B UNC5C URI1 USP25 USP40 USP42 VAMP4 VAMP7 VASN VCAM1 VDR VEGFC VGLL4 VIPR1 VLDLR VPS35L VPS41 VSIG10L WASF3 WDFY1 WDFY2 WDHD1 WDR1
WDR24 WDR37 WDR45 WDR48 WDR5 WDR70 WDR83 WDR91 WNT7B WSB1 WWC3 WWTR1 XPA XPO7 XRCC4 XRRA1 XXYLT1 XYLT2 YBX1 YPEL3 YTHDF3 ZBED3 ZBED4 ZBTB12 ZBTB18
ZBTB22 ZBTB4 ZBTB45 ZBTB7A ZC3H6 ZCCHC2 ZCCHC3 ZDHHC1 ZDHHC7 ZFAND3 ZFP36L2 ZFPL1 ZFTA ZHX1 ZMIZ1 ZMYND8 ZNF12 ZNF319 ZNF322 ZNF358 ZNF362 ZNF467 ZNF512 ZNF512B ZNF516
ZNF517 ZNF655 ZNF718 ZNF792 ZNF827 ZNF836 ZNHIT6 ZRANB2 ZSWIM4 ZZEF1

Down-regulated or lower (1864):
AIFM2, APAF1, MRTO4, ZBTB39, BLOC1S5, PRKD3, SMG5, SMARCD3, KIF1C, JOSD1, KLHL12, NUP85, MCUB, CYB5B, RBM6, WTIP, TMPRSS4, SFXN5, HSPD1, CSGALNACT2, MTMR12, IST1, TAF13, RNFT1, ZSWIM6,
LRRC1, FOSL1, MAP7D3, FLVCR1, PVR, FBXO5, TXNDC17, IDI1, PRR13, ZNF684, SLC39A7, BHLHA15, DDAH1, TOP3A, PNPT1, SH2D3A, DDX56, TMEM68, AMER1, OXNAD1, SVIP, CALM1, RFESD, MGLL, DLG5,
MTM1, DKC1, ZCCHC4, LMNB1, SERF1B, NECAP1, NOL4L, ESCO2, DCP2, PER2, GPR180, ANLN, NSUN4, LARP1B, MYBBP1A, FBXO11, RMP24, RBMS1, CDC20, PHACTR4, TIMM17A, RCBTB2, HDAC1, TMEM64, SAE1,
HMGCR, HDGFL3, RPL10A, MAPK1, CMKLR2, WDR41, MTMR2, ANKRD13A, BAG2, SYDE2, HSPA1A, SKA1, MICB, ETV4, PPIG, FAM234B, AUNIP, PPTC7, PTBP3, CREB3L2, SSX2IP, BTBD1, RYBP, PLAC8, HYLS1,
IGF2BP3, BMPR1A, SBDS, PHF19, DTX2, ISG20L2, POLR1G, KLHL8, S100A6, TXNDC16, PLAGL2, DNAJB11, PSMG1, BTG3, PTTG1, DTD2, SEC14L3, SYBU, SPA17, MTARC1, GYG1, FDX1, SARNP, ZNF544, FUS,
SEMA7A, MORF4L2, DNA2, RPS6KA5, ZNF805, CAV1, EMC2, FBXW11, NMT2, STAM, PCLAF, BECN1, SERAC1, TNFRSF11A, HPRT1, RIOX1, ZW10, IER3, NOCT, ANAPC16, HSPBAP1, ACTR5, SMARCA1, EFNB1, SMOX,
OTUD4, CCDC6, PAQR5, RBMXL1, RIMS2, SCAF8, ANKRD40, MRPL52, ZNF778, PRKRA, MVK, MAPK8, BCL2L11, AXL, TMEM41B, ZFP91, HSPH1, SSR1, ZBTB10, GLRX, INVS, PHYHD1, KIAA0586, PIP5K1A, RBBP8,
ASDURF, BLOC1S6, GPHN, KIF21A, FNIP2, SETD7, EIF3H, TPX2, TNFRSF10B, TRIM27, GBE1, DPP9, FEN1, ATL3, NKX3-1, H2AZ2, SAMD10, MDM2, SHLD3, CIPC, UBE4A, UBE2D3, COBLL1, SLC7A2, DNAJC2,
FJX1, FAM24B, MSANTD4, PRKAA2, CDK14, DDX39A, GNL2, RHEBL1, BABAM2, MVD, MYC, C1orf52, SLC19A2, PLPBP, RASA2, FAM111A, NCK1, FBXO34, SPDL1, USP53, WDR47, EMC1, RAPGEF2, KIF22, ABCF3,
TUBB2A, CENPL, C2orf69, STAMBPL1, EIF3M, TRIM6-TRIM34, BPGM, SCOC, CTDSPL2, ANKRD28, EEF1B2, ZNF433, CHD1, ACAD11, TGFBRAP1, SMTN, HNRNPA3, CKAP5, SPCS2, CSE1L, FBXO45, RPUSD4, VEZT, AHCTF1, DUSP18,
DPF1, HSPA4L, SAPCD2, GFPT1, HSBP1, PCNX4, RCC1, RIPOR1, HTR1B, INTS13, SEC22C, BLCAP, OSTF1, CRKL, LIN54, C9orf72, HMMR, POLR1D, ETS1, CA13, PAFAH1B2, YAP1, CCDC112, ZNF625, RAB23,
PDXP, SLC31A2, RLIG1, MTERF1, CPA4, NUDCD2, RIMOC1, SLC39A8, RAD51, SHOC1, DBF4, SMAD4, RIOK2, MIS12, TRIB2, LATS1, HMGN3, GALNT3, GPATCH4, DKK1, MOSPD2, SPATA33, STK17B, ABHD5, PCDH9,
ISCA1, PUS7, CPSF2, RPA3, ZDHHC21, CEBPZ, PDLIM2, RELL1, WEE1, PLCH1, LGALSL, SOCS6, RPL15, POLR3G, ATP5PO, PIM2, PSPC1, DSG2, GMFB, G2E3, CPSF7, GART, STARD8, METTL8, NAV3,
ZNF239, USP37, GPATCH2, ORMDL3, ARHGAP45, ZNF420, AGFG1, ZC3H15, ARHGEF40, CCDC68, RUVBL1, AGTPBP1, PPM1D, TAF5, IPO8, PITPNM3, ZNF620, PSMD5, ARAP2, STARD4, SNX15, B4GALT4, GKAP1, TMUB2, NCAPG2,
QTRT2, EDNRB, BSDC1, PTPDC1, YRDC, VPS4A, AIMP2, CACUL1, ABL1, FBXO30, VMA21, DYRK3, NOP16, MTARC2, TMEM161B, KPNA2, SLX9, CXCL2, PARD6B, LRRC61, MTMR6, TP53RK, BTN2A1, COX20, BIN3,
ALDH18A1, KCNK10, CDC37L1, HELLS, FAM91A1, METTL4, IMPA1, TOR1AIP2, RIPK1, FAM241A, PAPOLG, SLMAP, DSC3, ZNF28, ALG6, LMAN1, DLGAP5, SYNPO, GCAT, MAFG, OSBPL6, RNF34, RAB12, DEPDC1, NXPH3,
UBP1, FCHO2, EFCAB14, PTP4A2, GATA2, CUL4A, CYP4F2, CTR9, MCTP1, CCNJ, SGTB, CCDC167, SRSF3, CCNB1, NOLC1, CEP128, TMEM60, FAM133A, SNRPD2, GCH1, GXYLT1, MISP, ETS2, MAPRE2, DBT,
CEP85, NHEJ1, NOC2L, STXBP5, RACGAP1, SGO2, KCNQ5, CIP2A, CIBAR1, NDUFAF4, TFDP1, MDFI, PRPS2, PTGES3, TMEM97, NGLY1, BCOR, ARHGEF26, MICA, ARMC8, SRFBP1, MFSD2A, SMAD1, RBM14-RBM4, ZNF695,
NFIL3, DMAC2, DNAJC6, ZHX2, DYNLT1, CCP110, NARS2, PRR19, TNS1, ANKRD36B, SPHK1, RUMY2, UBA6, SPRY2, ZNF749, GLIS3, ENPP4, MBTD1, PSIP1, NUCB2, SLC35A1, XPO5, SUFU, RNF41, PEG10,
RNF4, RPS12, SELENOT, THUMPD2, USP15, BLZF1, RRP1B, HDHD2, CCNB2, CHCHD4, PCM1, CDC50A, DDX55, SLC5A6, TM7SF2, RRM2B, EEF1D, CLDN3, SERP1, ALDH3A2, ATG101, RASGRP3, VRK1, GPD1L, MAFF,
APLN, OSBPL11, SANBR, KLHL29, EIF4E2, WWP1, DEPDC1B, FBXO36, ICMT, UBE3C, SLC67A2, RND3, RAB11FIP2, BYSL, BOP1, NDC80, DHCR24, STARD7, RAB30, GPR87, POLR3E, RAB11FIP3, ZBTB5, TRAK2, ARID3B,
ERCC3, CSRP2, SCLT1, DDHD2, UBE2S, RIPK2, UNC13B, FOXK2, ABHD3, CENPC, ZNF200, TM4SF1, ASCC3, KIF2C, FDFT1, LYPD1, KPNB1, BTBD10, PFKM, RAD51AP1, SACK1D, PHF10, PPP2CB, LMO7, PRDM11,
ULK2, PLK1, MAD2L1, RRN3, PPM1G, ZNF35, HJURP, GPN3, SLAIN1, INCENP, TPMT, PAPOLA, SFXN4, CLIC5, ZBTB2, PA2G4, KBTBD2, CST7, SERTAD4, TOP1, PCDH20, ADGRD1, UACA, RMC1, ENY2,
PRKAB2, FGFR1OP2, CUEDC2, ACTR10, FANCA, CDC16, ZNF146, CEP120, NUF2, XK, TTC19, CCDC47, KLC3, INPP1, RCOR1, LRP12, DEK, CYCS, SLC18B1, PKN2, UPF3B, LIPT1, RAB3IP, PTPRA, AK8,
NCOA4, GEMIN7, TRIM5, USP45, NEK2, RFWD3, TMEM120B, NDUFA6, TDRKH, ATF3, ZCCHC8, JUN, NAA15, TAF1B, GTPBP8, PGP, GRK4, BRD1, COPS2, DLK2, NUP43, TMEM245, KIF14, ZPR1, COMMD10,
TMEM87B, FAM161A, DNAJC10, CNNM3, CCDC86, PIGX, SAV1, AURKA, DCPH1, CBX1, GTF3A, NUP58, DNAJB14, NEURL1B, ACOT9, UCK2, SPICE1, OSBPL3, GCLC, EDN1, WRAP53, ANKRD13C, FN3KRP, ASAP2, NAPG,
TRIP6, FBXL13, ZFAND4, MOXD1, URB2, PROSER1, WWC2, L3MBTL2, PGAM5, PLK4, TACC1, DNTTIP2, CSTB, PCTP, UTP14A, KCTD20, APPL2, EPRS1, TRNAU1AP, ZNF367, CHST4, SPRYD7, EEF1A1, SLC25A19, NCOA7,
IGF2BP2, LDLR, TUBB4B, CCNA1, GNL3L, STIL, H2AZ1, ITPK1, KLHL18, ECPAS, MTHFD2, GCA, TIMM9, KRT7, ARHGAP29, SRD5A3, CLINT1, TMEM38B, NACC1, IMPDH1, CDC73, FANCG, ZNF571, CYSTM1, AURKB,
TIMM10, PHGDH, PRMT5, TMEM126A, NOP2, CASP2, CDKN3, SETD3, CCT2, KAT2B, OTX1, PKIG, RUBCN, TMEM51, ATG5, MRPS15, CCND1, SEC63, ABCF1, OGFRL1, EXTL3, OSBPL9, S100A2, FANCM, ZNF786,
SRSF2, PTGR1, ZBTB38, EXOSC7, DDIAS, ADARB1, UBE2D1, AMOTL2, ITGB2, DPF3, KRT80, PNO1, FOXN2, EIF4A1, SDE2, DDX20, MAPK14, PGBD1, GPR63, GLYR1, FHIP2A, STXBP1, BMP2K, CYB5A, LTV1,
SUSD6, C2CD2L, PTPN9, SOCS3, RBM3, HSPA14, RAP2C, ATRNL1, MPC1, BCAP29, CCNE1, GMPR, PAICS, GZF1, PALM2AKAP2, AOX1, MT2A, ARL5B, FPGT, BIRC5, MYLIP, AFAP1L1, RRM2, MIPOL1, HNRNPA2B1,
TNPO1, DNAH14, VDAC3, SPAG1, TGIF1, CDR2L, AK3, NAGS, RNF5, GPBP1L1, SNRNP27, EMD, RBM10, IFRD1, GJA1, PAM16, ZFP37, TJP2, ZC3HAV1L, PLAT, EXOC8, RHOBTB3, LIFR, RAB33B, MOCS1,
CASP6, NUDT19, SNX4, SOWAHC, SLC6A6, ZYX, NEIL3, NONO, STK39, TRAF4, TSPAN12, MCOLN2, BAZ1A, SERINC5, SACM1L, NCEH1, MCM7, SCN11A, NT5DC3, ACER2, KIAA1328, METAP1D, SMC3, OSER1, THADA,
SEC23A, HSD17B7, NUP188, BMAL2, CENPK, SQLE, FLNC, PHF5A, PLCE1, BORA, KIF18B, ADRB2, SMC6, DERPC, AGR2, FUBP3, DONSON, CEP76, CHRNB1, ZMAT3, NUDC, MID2, BCL2, GADD45B, RAP2A,
CCT5, FAM135A, UFC1, ELL, RAB18, CEP20, CHTOP, PUDP, RIOK1, CRYBG1, CGN, RIC1, EVA1C, TIMCC, DHX15, NR4A1, ALYREF, CLNS1A, AZIN2, COQ8A, STAT3, CLDN12, NIPAL1, ULK3, ULBP3,
NTHL1, LRRC8B, GRAMD1C, ATAD1, DIAPH2, MRPL19, BKGD, FHL2, BCKDK, CHML, NTAQ1, SLC25A15, ODF2L, LETM1, TM9SF3, SGMS2, DTYMK, MYADM, PDS5B, SLC9D1, STK26, DZIP1L, BIRC2, NUCKS1, RANBP9,
ZDHHC9, GPHRA, UTP15, GCFC2, ODR4, PREB, LYAR, ZDHHC6, RIN1, PPP1R15B, EPS15, NOP56, OCRL, PPM1K, SMU1, METAP2, PAG1, BHLHE40, TOP6BL, RHEB, RAN, DBF4B, PLD6, TTLL7, CDC25C,
TMEM70, NPM1, SS18L2, HS3ST3B1, SOD2, GEMIN2, UBE2C, EIF3E, DHODH, MTUS1, ARHGAP11A, RHOQ, VCL, GGH, NR4A3, EPHA2, SCN9A, AVEN, MTDH, PFDN2, CEP78, ZNRF2, HMSD, CLSPN, CCN2,
IMP4, LIN9, IL18, TSLIG3A, RB1, HMGN5, KAT6A, FRMD5, GABPB2, ANO10, PCBD2, TEAD4, H3-3B, SELENOF, GDE1, SPTLC1, C3orf52, IPMK, PTGER4, ATP6V0E2, SEC22B, SECTM1, USP28, PHAF1, ORC6,
CNTN1, AP1M2, SLC22A5, MRPL46, UTP18, CPEB4, LRRC26, FBLN1, SLC25A32, GLMN, SGO1, CDC6, GPD2, MELK, CACYBP, CFAP298, CCDC43, STK10, CLIP1, OTUD6B, FKBP5, DCLRE1C, FERRY3, FUT4, COX7A2L,
EXOSC4, CLEC16A, WDR12, NOP58, SUZ12, ZBTB21, NUP160, TNFRSF1A, PGAM4, SMC4, MMGT1, NSA2, SHQ1, RAB11FIP5, SLC25A21, TASP1, ODAPH, ICE2, FAM174A, GNG5, CDCA5, TMEM167B, CNKSR3, CNBP, HASPIN,
UHRF1, NME7, MARCHF7, PLCL2, ANKRD33B, AP2S1, BMPR1B, DNAJC25, ZNF473, EIF4A2, SPPL3, TSPYL2, ALDH7A1, TRIM36, CENPN, EPHX4, EIF2B5, NRARP, HMGCS1, MREG, ESPL1, MUS81, RNF10, RBBP5, UBE2D4,
ERI2, TUFT1, GINS1, CAMLG, TOM1L1, SOCS2, SCCPDH, AEN, TTF2, SDC4, EEF1AKMT2, TUBGCP3, LONRF3, TRIB3, TNKS2, SEC23IP, RNASEH2A, JADE1, LDLRAD3, SLIRP, SRBD1, TIMM23, TTLL4, ELOVL6, RABL6,
RMP64, POLR1B, SCAMP4, CYP51A1, CDC42SE2, IER5L, RPS9, RORA, ETF1, PRPSAP2, SUPT5H, SERF1A, SASS6, PMS1, RC3H2, NAA10, GSTCD, IPPK, PAWR, ZNF721, FCHSD2, SMC5, NDUFAF1, DBNDD2, SHCBP1,
RHOU, CARD16, SIPA1L2, NSUN2, SPATA13, MIDN, PPM1B, FOSL2, KIF2A, SIX4, ZNF761, C10orf88, CLCN3, GNB4, WDR62, FUNDC2, TBC1D2, FAM171A1, MRPL18, PDCD2L, MTFP1, PARD6A, DCAF12, MCM10, MPHOSPH9,
EPB41L5, CARD8, TOMM40, YBX3, TDP2, GRPEL2, SLC35G2, GAN, AADAT, GSPT1, PRKAR2A, TNPO3, TNFSF18, MIER2, SRPRB, PLS1, R3HDM1, WDR11, QSER1, SLC44A1, TENT5B, PPRC1, DDX50, SRXN1, NUP210,
THEM4, PRC1, UMPS, EXOC6, PDSS2, CSRNP2, MPG, UBE2Q1, AMMECR1, NNMT, GTSE1, NT5C3A, UBAP2, TFRC, ERMARD, IL6, PARP2, WASHC4, ATP2B1, CBFB, ERVK3-1, BMAL1, NCAPG, ZCCHC10, ENSA,
EED, CHAC2, REPS1, GABPB1, AIRIM, TRIM8, ZBTB34, PHTF2, B3GALT5, RASGRF1, UBE3B, CDYL, MKNK1, KARS1, CCNJL, CNNM2, EFL1, KIF24, ZNF268, ESRP2, GNPAT, CARNMT1, CPEB2, RPL21, EIF4E,
YOD1, PPP5C, GGNBP2, LIX1L, NUP88, PER3, CEP135, RPL17-C18orf32, PDCD5, GAB2, MRPS5, HSPB8, B3GNT7, CCNYL1, SUSD3, IL11, TMEM101, TCP1, ECT2, PPIA, DYNC1LI1, RRAS2, DOLPP1, ATOH8, TNFRSF10A,
SEPTIN2, TRABD2A, EXPH5, SLFN12, SPAG5, GEMIN5, RAB2B, BLTP3B, GOT2, INO80, MAX, OSGEP, NCAPH, DBI, ELF2, NUP62, MRPL12, PGM2, TOP2A, SLC30A7, NCAPD3, CISD2, KLHL2, E2F8, MTX2,
CD2AP, SEC22A, MTFR1, CCNE2, KIFC1, POLR2L, ANKRD46, GJC2, ZFYVE9, ZNF45, MTFR2, E2F6, AMER2, ABCB10, PCDHB11, CENPW, COA7, UBE2D2, MSMO1, LYN, CCDC138, ABT1, LBR, CHPT1, DCUN1D3,
AIG1, NOC3L, RGPD8, PRRG1, MIOS, ZNF585B, HECTD2, TMED7, RUVBL2, SRRD, SHISA3, LRRC34, MAP2K1, ABCE1, MIDEAS, RAD51C, RIDA, STPG1, BCL6, ADSS2, KPNA4, DPP8, ANO6, WDR77, FOS,
CCNO, ENTPD7, MMP1, COASY, KLF11, CCDC69, STX2, IPO11, NME1, GTF3C6, PIK3CB, FIGN, ID1, LONRF1, KDM7A, EXOSC2, ZDHHC18, RCAN1, PRELID2, NOAZFP, CCDC85C, MARS2, MED9, ZNF443, TDRD7,
HNRNPLL, MAP2K3, KCNH8, HNRNPC, TLCD4, NR4A2, NDE1, MTRR, EIF5A2, PLCXD2, CDCA8, GNPTAB, UBN1, HABP4, ADAM9, PANK3, OCLN, GCSH, KLF16, SNRPB, PELP1, DDX41, SNX16, SQSTM1, SNX11,
ZNF267, TMEM170A, POLR3D, REXO2, EIF4EBP2, TMEM14C, TDP1, SKA2, NDEL1, RPLP0, DCUN1D4, METTL1, TWSG1, AKAP5, SP6, MTPAP, C6orf132, ERLIN1, PPP3CA, KBTBD6, WDR43, INPP5A, DOK7, PTTG1IP, TRMT6,
MTERF3, DDX47, KIF23, VAPA, MBOAT1, AP3M1, NOP14, CMTR2, CTPS1, ABCF2, GSG1, ALS2, TRAF1, CEP43, CENPU, GADD45A, CCDC107, PDE4D, TOX, CPNE3, CDKN2D, POLH, SUGT1, CXCL8, PCGF5,
SLC20A1, SPRY4, JADE3, DCAF13, MRPL24, MPV17L2, CENPI, PM20D2, FRS2, TBK1, SRSF7, RAD54B, NME4, BICD2, CENPO, RGMB, CAPN5, TRAM1, MAPRE1, NEK4, GLRX5, RRP12, ANKRD1, PAIP2B, TMEM14A,
AP1AR, ZNF823, CTNNBIP1, DNAJB9, UQCRH, PPP2R5A, FABP5, LRRC40, SOAT1, TMEM71, GOLIM4, KNSTRN, TBC1D14, HSD17B12, BRIX1, CHORDC1, PRDM1, PRKAG2, SPRYD4, CDV3, SNAPC1, TPP2, API5, DHRS7, AKT1S1,
PRPS1L1, ERGIC2, TAF1A, ADAMTS1, LGALS1, HOMER2, CCNH, EIF2A, COA4, S100A4, ABHD10, ABHD13, YME1L1, FSBP, RUMY1, SSTR3, KLF6, ACBD7, SLC26A2, KLHL28, AMOTL1, HIPK3, NAA25, SPACDR, CKS1B,
USB1, SCML2, HAUS2, HBEGF, ASRGL1, WDR75, SPC25, ASB13, GLO1, DUSP5, NXT1, ERI1, CDC42EP4, ACAP2, MTSS2, CKS2, METAP1, TSC22D2, RUNDC1, LRRC20, PRR14, MIER3, SRPK1, ANP32E, GOSR1,
OXSR1, UXT, NPR2, GAS2L3, MON1A, HSPA5, CHAMP1, RFTN1, ULBP2, NAE1, DPH2, DTL, DNAJC27, NUDT16, NCBP3, NLN, CENPQ, RABGAP1L, TLNRD1, PCGF1, ANXA3, TXNDC12, MTHFD1L, AK6, DDI2,
SSBP2, ILF2, ABCG2, RBM47, CDK1, KLHL15, CHIC1, LONP1, CNEP1R1, ZNF485, MFAP2, ARL4A, USP12, ATP6V0A2, NECAP2, NUP35, VPS36, LACC1, GNL3, PIGN, SEC23B, DZIP3, ATXN7L3B, ENOPH1, SKA3,
NRG1, MEMO1, ABHD4, RAB15, KIFBP, MOCOS, CNN3, DAPP1, NOL6, DNAJC9, SUN1, SC5D, LRRC49, MRE11, PQBP1, TAF4B, ZWINT, DNAJC1, TMEM156, ZSCAN32, OTUB2, CNOT10, KPNA5, STX3, FASTKD3,
APTX, FAM229B, HNRNPDL, SNX13, IGHMBP2, CDKL1, CSRNP1, CSNK1G3, EHD1, ZEB1, CKAP2, SERBP1, COG5, HNRNPUL1, PRPF40A, CHUK, ZFYVE28, SH2B3, GRK6, PFDN5, ZNF17, SERTAD2, RPS28, TBC1D12, ZNF184,
SCAMP2, TRIM47, THAP6, EDC4, BTBD3, ARHGAP19, LRRC8C, HOMER1, USP36, RIOX2, ALG8, ALG11, CCSAP, DAZAP2, NEU3, CLN6, EPDR1, FBXO22, TMPO, UBE2E3, TACC3, GLRX3, TMBIM6, GLRB, SLC8B1,
MYL12A, SEMA6B, EIF2S3, ORC5, BARD1, SOAT2, JMJD6, LRRFIP2, DCUN1D1, SCML1, ARCN1, CGRRF1, PTP4A1, C8orf76, SIRT1, NFXL1, SH3BGRL, ZNG1A, LAPTM5, SELENOK, CWC22, JAK1, TIMM44, RGS3, ALKBH8,
NR6A1, EEIG2, PHAX, MRPS24, TSR1, MYEF2, RANGAP1, AAMDC, PIGA, PALS1, PTPRJ, F11R, CCNA2, MTMR1, LRRC15, TRNP1, RAB32, FST, WARS2, DIMT1, SLF1, EDC3, MAST2, BUB1B, HLTF,
SLC25A25, LIN52, PDCD11, RUMY3, MYPN, RNF138, SRRT, YWHAQ, ITPR3, THOP1, SLCO4C1, GNA11, TBC1D31, COQ10B, SDR16C5, ACTR6, PER1, SAMD4A, ZNF584, XPR1, AGPS, SIX1, KLHL23, CYP20A1, E2F5,
SLCO1B3, DCLRE1A, CAVIN1, EIF3J, GPRASP2, PINX1, GOLT1A, BASP1, TUBE1, PSMB2, C11orf24, FZD9, RWDD4, MORF4L1, ORC4, FAM13B, POLR1H, CENPA, WDR89, CMC4, HMGB1, DR1, UBE2J1, NT5DC2, DBNDD1,
TTC38, BUB1B-PAK6, RBM28, MYBL1, VPS4B, RAI14, TRMT11, KIF15, VSIG2, SNX24, ZC4H2, SNX9, SLIT2, EREG, PLK2, EZH2, USP13, ZDHHC5, RUSC2, ERCC2, BLTP3A, SSR3, SYNJ1, TMEM138, PMAIP1,
CDCA4, GK5, HMGB2, CRLF2, ADIRF, STIP1, NEMP1, KCTD6, RRP9, GRPEL1, RALA, MAGI3, GLS2, CRY2, DDHD1, PPY, SDF2L1, SEC11A, LRIG3, OGFOD1, KPNA3, NCBP1, OLA1, TSPAN13, UQCRB,
PDS5A, SUCO, GTF2A2, TGDS, IFI6, RSBN1, ATAD2B, PUM3, CDK2, USP7, RBM19, LIPE, SLC4A4, PYGL, DAW1, FDPS, ABCF2-H2BK1, RNF141, PRPSAP1, KRI1, LEPROT, MCAM, PAFAH1B3, SH3D19, CEP57,
NELFCD, INSIG1, ADGRG1, SELENOS, VGLL3, CERS6, CEP70, ACER3, IWS1, GNPNAT1, ARFIP1, SFXN1, MAP4K5, MICAL2, STYX, SERPINB9, TXNL4A, MAML1, CDCA2, RPF2, ZFHX3, GMNN, ABCG4, JADE2, TNFRSF9,
NUP98, ZNF559, STK40, ANAPC7, ESAM, CD274, HARS1, PSMA7, PIMREG, SGK3, CMSS1, MTREX, PSRC1, ARL6IP1, TMEM50B, SNAP23, CXADR, HSPA8, USP1, ERO1A, EEF1AKMT4, STX11, LIG4, ZBTB41, CARS2,
HACD2, ETFA, PRXL2A, CEPT1, DDIT3, PSTPIP2, TBC1D1, HDDC2, KIF20B, RDX, DIAPH3, ZWILCH, GPR160, NMU

Set: GSE163297 0 V 2 DOXORUBICIN HUMAN
Study: GSE163297
